# AA-91-XV98_0.1uM

Organism: Homo sapiens
Source: Harmonizome dataset NIBR DRUG-seq U2OS MoA Box Gene Expression Profiles
Set type: drug perturbation
Association: gene-drug perturbation associations by differential expression of gene following drug perturbation
Measurement: gene expression by RNA-seq

Dose=0.1uM, Tolfenamic acid (Novartis, 610479)

Increased expression (1):
RPS16

Link: https://pubchem.ncbi.nlm.nih.gov/compound/610479
